Silenced gene: TSPAN9
Species: Homo sapiens
Database: CM4AI KOLF21J CRISPRi Gene Perturbation Atlas, Harmonizome

Up-regulated genes (256):
CD28, NOD2, TMC8, TEX48, OR2B6, CELF3, ZFPM2, DLK2, ITGAM, SMR3B, ZGLP1, RGPD4, NECTIN4, ZNF436, PATE2, SLC2A5, DOK5, ZPLD1, GPR150, MPO, PRND, PHYHIPL, DCLRE1B, CD300A, DYTN,
SPON2, TSPAN8, GPR179, PRAP1, GBA3, LAMTOR4, TDO2, C3orf18, HS6ST1, CAPS, RDH8, PRM1, ACADL, BTNL9, ADGRB2, LRRC24, CRYGN, CLCF1, CAMK2B, CD93, PHF24, LEF1, GREM1, HLF, KIAA0408,
CDC20B, BACH1, MED6, ADAM29, RTL9, ASIC4, VGLL2, TMIE, HS6ST3, MUC6, CFAP126, NPIPA5, F7, DCLK2, PANO1, DNAAF6, TMEM86A, ZNF286A, SCNN1B, SLC39A12, SHCBP1L, LOX, GAL3ST2, RGL4, C20orf144,
CBY3, CTAGE9, LRTM3, TSPAN7, CXCR5, OR56A4, STING1, GFUS, NTSR1, LRRK2, TMEM132E, TRPC1, GIPC3, H2BC1, GRP, KRI1, ENPP6, BIN2, CPO, S100Z, FBXL22, NPIPB9, BHLHA9, TRO, CRHBP,
NYAP2, SLC12A3, CR1, C10orf67, MUC5B, DMBX1, BCL2L15, IFTAP, DHRS7C, NPIPB8, ELOF1, GPRC5B, DOCK10, HAND1, EIF4E, BIRC3, CFAP276, L3HYPDH, HSD11B1, PBOV1, CORO1B, RBM24, SHOX, EIF2S3B, ABCC12,
KCNK7, KLF12, OR2A1, ADAP2, KLK11, IL1R1, ADRB3, CDC14C, RAD51AP2, TBPL2, THSD8, CSAG3, TEPSIN, KRT86, RNF212, CYP1A1, BNIP1, SMTN, OR2AG2, STARD6, KLK14, OPRM1, SLC30A10, HABP2, GCM1,
GLYAT, GATA3, DUSP29, CSNK1D, LRRC10B, FAM186A, MYLK2, LGR5, WDR87, CACNG1, MMP24, CHCT1, FGF9, WSCD1, BACE2, SLC22A31, TMPRSS7, KDM5C, PCDHA6, LAMB3, ATP6V0D1, CPLX4, MRC1, GTF3C6, PLEKHD1,
TMC2, MT1M, PCDH8, SH3TC2, OR6J1, CLDN22, PCDHGA9, KLF4, NR5A1, MYH4, ZC3H11D, PXT1, LIF, SERTM2, FAM181B, NEUROD2, GPBAR1, PHGR1, KXD1, ITGAD, GADL1, GNG5B, TERF1, BACE1, OCM,
MTTP, IRF5, HSPB7, TRAPPC2, ARHGAP20, APBB1IP, BCO1, LCMT2, ATOH1, KLHL1, CLIC5, SRL, EIF3CL, GZMM, IL21R, ELOA2, C11orf16, TBC1D3I, PROZ, NIPAL4, LRRC51, PRRT1B, CA5A, EXOC1L, NKTR,
C1QTNF8, SLC37A2, TUBB8, PMCH, ENDOU, SLITRK1, OR9Q1, IL23R, KIF25, FRAT1, HSD17B13, TMEM121, HBS1L, CALHM5, TFAP2E, STAP1, TNFSF10, MMP21, GPRC5A, C10orf71, SLC6A1, KASH5, ROS1, STKLD1, DNAH10,
B3GNT8, TLR1, TSPAN19, MAB21L3, CD177, RNASE11
